# CPC010 MCF7 24H-BRD-K34508425-10.0

Organism: Homo sapiens
Source: Enrichr library LINCS L1000 Chem Pert
Set type: genes differentially expressed after treatment with a drug or compound
Resource: https://clue.io/

Up-regulated or higher (85):
- AAGAB (alpha and gamma adaptin binding protein)
- ABCA6 (ATP binding cassette subfamily A member 6)
- ACSBG1 (acyl-CoA synthetase bubblegum family member 1)
- ADH5 (alcohol dehydrogenase 5 (class III), chi polypeptide)
- ADK (adenosine kinase)
- AK2 (adenylate kinase 2)
- ANKRA2 (ankyrin repeat family A member 2)
- AP1M2 (adaptor related protein complex 1 subunit mu 2)
- APOE (apolipoprotein E)
- ARF6 (ARF GTPase 6)
- ARHGEF10 (Rho guanine nucleotide exchange factor 10)
- ASMTL (acetylserotonin O-methyltransferase like)
- ASRGL1 (asparaginase and isoaspartyl peptidase 1)
- ATP2B3 (ATPase plasma membrane Ca2+ transporting 3)
- ATRAID (all-trans retinoic acid induced differentiation factor)
- BAZ2A (bromodomain adjacent to zinc finger domain 2A)
- BCR (BCR activator of RhoGEF and GTPase)
- BLCAP (BLCAP apoptosis inducing factor)
- BTD (biotinidase)
- BUB1 (BUB1 mitotic checkpoint serine/threonine kinase)
- CA3 (carbonic anhydrase 3)
- CACNA2D2 (calcium voltage-gated channel auxiliary subunit alpha2delta 2)
- CAPN10 (calpain 10)
- CAV1 (caveolin 1)
- CD164 (CD164 molecule)
- CDC20 (cell division cycle 20)
- CDHR1 (cadherin related family member 1)
- CDK10 (cyclin dependent kinase 10)
- CEP104 (centrosomal protein 104)
- CEP85 (centrosomal protein 85)
- CHD7 (chromodomain helicase DNA binding protein 7)
- CHD8 (chromodomain helicase DNA binding protein 8)
- COL2A1 (collagen type II alpha 1 chain)
- COPZ2 (coat protein complex I subunit zeta 2)
- CREB1 (cAMP responsive element binding protein 1)
- CRYGB (crystallin gamma B)
- CYB561 (cytochrome b561)
- CYP4B1 (cytochrome P450 family 4 subfamily B member 1)
- DDR1 (discoidin domain receptor tyrosine kinase 1)
- DPT (dermatopontin)
- ECEL1 (endothelin converting enzyme like 1)
- EDEM2 (ER degradation enhancing alpha-mannosidase like protein 2)
- ERLIN1 (ER lipid raft associated 1)
- FDFT1 (farnesyl-diphosphate farnesyltransferase 1)
- GOLGB1 (golgin B1)
- GRN (granulin precursor)
- GULP1 (GULP PTB domain containing engulfment adaptor 1)
- HSF4 (heat shock transcription factor 4)
- IMPG1 (interphotoreceptor matrix proteoglycan 1)
- ITGA2B (integrin subunit alpha 2b)
- ITGB2 (integrin subunit beta 2)
- JPT2 (Jupiter microtubule associated homolog 2)
- KCNK1 (potassium two pore domain channel subfamily K member 1)
- KLHL21 (kelch like family member 21)
- LAMP5 (lysosome associated membrane protein 5)
- LMO4 (LIM domain only 4)
- LOX (lysyl oxidase)
- PNP (purine nucleoside phosphorylase)
- POLR1HASP (POLR1H antisense, pseudogene)
- PPWD1 (peptidylprolyl isomerase domain and WD repeat containing 1)
- PROM1 (prominin 1)
- PROS1 (protein S)
- PRPF18 (pre-mRNA processing factor 18)
- PTK2B (protein tyrosine kinase 2 beta)
- PWP1 (PWP1 homolog, endonuclein)
- RAD50 (RAD50 double strand break repair protein)
- SH3BP5 (SH3 domain binding protein 5)
- SMC3 (structural maintenance of chromosomes 3)
- SNHG32 (small nucleolar RNA host gene 32)
- STAT1 (signal transducer and activator of transcription 1)
- TAF1A (TATA-box binding protein associated factor, RNA polymerase I subunit A)
- TPI1 (triosephosphate isomerase 1)
- UBQLN2 (ubiquilin 2)
- ZNF839 (zinc finger protein 839)
- ZNF84 (zinc finger protein 84)
- ZNF93 (zinc finger protein 93)
- ZNHIT1 (zinc finger HIT-type containing 1)
- ZNRF4 (zinc and ring finger 4)
- ZP2 (zona pellucida glycoprotein 2)
- ZPBP (zona pellucida binding protein)
- ZRSR2 (zinc finger CCCH-type, RNA binding motif and serine/arginine rich 2)
- ZSCAN12 (zinc finger and SCAN domain containing 12)
- ZSCAN16 (zinc finger and SCAN domain containing 16)
- ZYX (zyxin)
- ZZEF1 (zinc finger ZZ-type and EF-hand domain containing 1)

Down-regulated or lower (101):
ACTB, ADAM5, ADCY1, ADGRA2, ALDH3B1, ALOX12, AMD1, ANKRD12, ANKRD2, ANKRD36BP2, ANO10, ANXA3, APOL3, APOL5, APPBP2, ARHGAP35, ARL1, ARSB, ATP2A3, ATP8B4, BCAR3, BCL6, BECN1, C14orf93, CACNA1D,
CALCRL, CALML3, CALR, CAMSAP1, CCL18, CD3G, CD44, CD46, CD8B, CDC14A, CDC16, CDC42EP1, CDHR5, CDKN1A, CEND1, CES3, CHTOP, CIZ1, CLDN11, CLEC5A, CLINT1, CLTC, CNOT4, COA1, COL4A6,
CTAG2, CTRL, DCAKD, DECR1, DEGS1, DHRS12, DHX9, DUSP3, EGFR, ELAVL4, EN1, FLAD1, FOLH1, FXYD3, GABRA5, GABRG2, GARNL3, GFI1B, GNB3, GNG5, GPLD1, GPM6A, GRIN1, GRN, GUCY1A2,
H2BC5, IMPDH1, LAGE3, LRRC41, LSR, MNAT1, MTCL1, MYL9, NPHP4, NRSN2, NRTN, PDE4DIP, PGGHG, PIP4K2B, PPID, SACK1E, SATB1, STAT5B, STUB1, TAX1BP1, TIMELESS, TM9SF3, TOPBP1, WASF3, ZC2HC1C,
ZNF132
